Organism: Homo sapiens
Source: CM4AI KOLF21J CRISPRi Gene Perturbation Atlas, Harmonizome

Up-regulated genes (235):
AANAT ABCG5 ACAD10 ACADS ADAM18 AGTR1 AIF1L AJM1 ANKRD30B ANKRD34A ANKS4B AQP1 ARHGAP36 ARSF ASAH2 ASCL5 ATOSB ATP4A BCL2L15 BPIFB1 C15orf62 C1orf52 CABCOCO1 CACNG3 CCDC137
CCDC154 CCL19 CD300LG CD5 CD79A CDH22 CDH5 CDKN1A CFAP184 CFAP97D2 CHIT1 CHRM5 CHRNA6 CIMAP1D CISD3 CLNK CST9 CSTPP1 CTNNA3 CTRB1 CYP3A43 CYP4A22 DEXI DIO2 DMBX1
DMRT2 DMRTC1 DNAH11 DUT DYNLRB2 EPHA3 EPOP ERI2 ERVW-1 EVA1B EVPL FAM153A FATE1 FIG4 FOXN1 GAL3ST1 GALR3 GAPDHS GBP7 GCNT3 GJC2 GJD4 GMNC GNG3 GOLGA8M
GPR21 GPR37L1 GPT GRM6 GSC GYG1 H4C3 HAO2 HDHD5 HEPHL1 HINT1 HNF4A HNRNPAB HROB HSP90AB1 HSPA12B HTR7 ICAM2 IFT70A IGFBP5 IL18R1 INTS10 IRAG2 IRF8 ITGB2
ITIH2 JSRP1 KCNA7 KCNE1 KLHL33 KLRF1 KRT15 LAMA3 LCN1 LCN12 LGALS14 LRRC46 LRRC57 LST1 LTB LY6S LYL1 MAGEA4 MARCOL MB MC5R MLC1 MOCS1 MRPL12 MSANTD3
MYO16 MYO1D MYORG NDUFS7 NEUROG3 NGB NPIPA7 NPIPA9 NPY2R NUGGC NXPE1 NXPE4 OC90 OR10AG1 OR1R1 OR8H1 OSGIN1 OSTN OTP P4HA2 PABPN1L PARP3 PCDHGA7 PCSK4 PDCD6
PHF24 PHLDA3 PI15 POU4F2 PPBP PRPF4 PRPF40A PRR35 PRTN3 PSKH2 PSTPIP2 PTCRA PXK RAB7B RBP4 REN RGS19 RGS4 RGS5 RHEX RNASE6 RPL39 RPLP2 RSAD1 RTL5
SASH3 SBSN SELPLG SERPINI2 SLC10A2 SLC12A3 SLC13A3 SLC25A41 SLC25A47 SLC2A2 SLC30A4 SLC35D3 SLC61A1 SLPI SMIM32 SMLR1 SMPX SNRPF SPATA25 SPATA9 SPINT3 SPMAP2 SPX SUPT20H TAFA3
TBC1D10C TCAP THBD THSD8 TICAM1 TIMD4 TLE5 TLX2 TMCO6 TMEM240 TMPRSS12 TMPRSS7 TNFSF18 TRDMT1 TREML2 TRIM73 TRIM74 TRPV5 TSPAN2 TUBA4B TWIST1 UBE2H UNCX VCX3A WNT9A
YBEY ZACN ZBTB3 ZNF180 ZNF208 ZNF224 ZNF415 ZNF467 ZNF582 ZNF705D

Silenced gene: CAPN10
